IRAK2 knockdown 96h HCC515
Homo sapiens, Enrichr library L1000 Kinase and GPCR Perturbations

Set type: genes differentially expressed after knockdown, knockout, mutation or overexpression of the named gene
Resource: https://clue.io/

Up-regulated or higher (300):
FBXW12, POLR2A, RPS6, RRP9, BBLN, RPL21, KRT35, MBP, BCL2L1, ANXA2, PRKN, ATP5F1A, CAPN5, RPLP1, GP5, ABHD5, LRRC36, DDX6, SPATA6, TPT1, LYRM9, ADGRV1, ZNF813, ARC, GRK6,
ZYX, RPL39, PTH1R, ATP6V0B, SFRP5, EXOSC9, CT62, KRTAP1-1, RPS27, RPS24, LOC100507630, SREBF2, SNX17, ACTB, IFNA16, GPR107, SCN11A, FBXO4, BAG6, SYDE1, TFB1M, CPT2, ECHDC1, APOL2, NAPG,
NSA2, TUBA1B, BABAM2, HPS4, RPL13, RPP25, RPS4X, FNTB, TMEM212, NOTCH2NLA, PGP, RASAL2, COL4A4, ZNF355P, ZFP64, RDH8, IMPDH1, FLJ21369, POU1F1, INHA, KCNJ9, OR7A17, ANGEL1, RPSA, TMOD2,
GLRA3, TUBGCP5, DCLK1, SPO11, BAG4, SPAG11A, KRTAP4-7, DYNC1I1, LINC01711, NR1H3, RPS15, ENOX2, EIF4E2, PEX7, TKFC, FOXN2, PISD, EEA1, VKORC1, RPL23A, RBM19, ZNF234, GPR85, DUSP21, ATOX1,
KCNK13, RPL35A, SERPINH1, SNTB2, LYPLA2P1, PUS3, ALOX15, EPHX2, CGA, GORASP1, TIMM8B, TSPYL1, NDUFB2, CATR1, PRKACG, PDE6C, SLC35F6, PDK3, RNF40, ATP5IF1, PDK4, AGPAT4, LMF1, FKBPL, RXRB,
PIN4, FERMT2, RBM28, RRS1, LIME1, OGA, ZNF460, LOC57399, LOC100505960, TCL6, TAF13, PRKCH, EPCIP, HRH4, DSCAM, QTMAN, STEAP1, LPCAT1, RPL12, TACC1, SSX3, USP32, NMRK2, PRKAA2, RPL32,
RPL4, ERG, SMPD2, MAP2K5, TRPM2, GNL2, LOC441204, FOXC2, TBR1, ACTA2, CHD3, NIPA2, TUBG2, PAFAH1B2, STOML1, ZNF343, MYC, SBNO2, VAPB, RASSF1, NUDT7, MGC2752, ABCB9, SLC18A1, GAPDH,
DAP3, SLC39A9, MS4A6A, RAD21L1, GABARAPL3, MYL3, TFPT, GGCX, C1orf115, XPO6, LGALSL, C11ORF48, UBE2Z, BICDL1, TBC1D22A, MFSD11, HMGCL, UBE2M, ARMH3, SPTLC3, RABGAP1, TLN1, SLC25A1, VHL, SLC24A1,
FBXO22, PIP5K1A, DPM1, SENP5, SRSF5, BTRC, GGA1, RPS16, NABP1, PSMD9, PRDM8, MED24, HABP4, SNAP91, MIA2, CACNA1H, TIGD6, MCM9, XYLB, ZKSCAN5, RPS12, GH2, SLC25A3, RPL18, SMIM2,
SLC25A5, PCDHGB6, LUZP1, METTL2B, DNASE2B, RARB, APOOL, CCDC85B, GPR37L1, ST7, DDR1-DT, RPS8, MAGEL2, SCIN, NUDT18, CDKN2A-AS1, DDX54, IMPACT, DCAF11, FOXP3, BUB1, CHMP1B, OAZ2, TNMD, MGC4859,
CXCL6, DOCK9, DGKE, SIX2, OR2W1, DCAF17, MKRN2, KEL, KIAA0485, DYNC2LI1, PLBD1, RANGAP1, MICALL1, RPL3, ZNF226, RPS13, CDCA4, IDH3A, CDK10, SF3B5, RPL6, RPS23, HSD17B10, PRX, UQCRC2,
LAS1L, RPS20, WAS, S100P, CFL1, NUP98, TINF2, TGM2, IPCEF1, SGCB, RPL34, DDX28, FADS1, CLCN5, MTNR1A, TRPC7, HDDC2, SNAPC5, PAK2, PAX9, USP25, GULP1, ITCH, POLR2C, C2CD2L

Down-regulated or lower (300):
GPR27, PTPRC, SMPD3, TAF2, KIAA1654, CPLANE2, AKAP5, PCDHA2, TPRA1, TCF7L2, DISC1, NTN3, FRAS1, IL13, HTN3, PIGR, RORC, LMAN1L, PIK3C2G, GSTCD, PHF20L1, NTAN1, USP21, SCAND2P, MCPH1,
CACNA2D3, KLHL11, LOC79999, OSBPL10, PRPH2, LOC157562, LY6G6C, TEDAR, CXCR1, LILRP2, ARHGAP35, POU6F1, ITIH3, KCNB2, EIF4G2, PRAMEF10, PCDHGA11, ERICH1, ZNF493, AGER, TESK1, ZNF154, MAP2K4, ASGR2, ZNRF4,
AHDC1, PTH2R, LCOR, KIF13A, MADCAM1, SCNN1D, FGF16, GPR50, TSSK1B, KLKB1, APOC4, PAQR4, TBX6, AVL9, CFAP46, GABRD, IDH1, TAS2R16, PRKAR1B, HMOX2, RHBDL1, RERE, H2AP, H3C1, ZNF432,
ARHGEF16, GKN1, LOC400084, CFAP74, GJB4, TK1, TRANK1, CD44, ZNF280B, NDUFB4, CHRNB3, FAM66D, SLC67A1-AS, METTL3, SEMA4A, EYA3, ATG7, MED13, SLC16A10, PKD2L1, GALNT8, TG, DES, PSD4, CCDC177,
HRH3, KRT76, SLC5A2, ABCC9, KCNH6, GMNN, SPDL1, LRRC14, ENDOU, ADAM9, THAP11, PTPRO, MEA1, LYZL6, NMU, P2RX6, ADM2, DIAPH2-AS1, GMEB1, GPR31, POU2F3, SYNGR4, ST8SIA3, PNLIPRP1, AFF2,
SMARCC1, MYO7B, CDK13, GRIN2C, MCUB, S100A5, OCM2, PRLH, SLC19A4P, CDSN, DNAJC16, ARR3, DRD2, MYLK3, IL5RA, SNX1, TMEM151B, TAF5, PLA2G2F, FLJ11292, LHX6, ACRV1, CC2D1A, TCF3, KANSL3,
ICE1, GLYR1, BPY2, ARSF, AMBN, PPIB, SPIN2A, TACR3, TWIST1, TRMT1, PTGS2, LOC730227, MILR1, PCDHB1, GRIK5, NGDN, H3-4, MASP1, FEV, ENTREP2, WIZ, ASF1B, RHO, BEND5, DUSP26,
IDS, MAPK14, SKIC3, PLA2G4A, LGALS13, YY2, ZFR2, ARHGEF11, ACTL7A, RND2, BSDC1, SLC6A7, CBL, RO60, GLS2, GAS8-AS1, MUC6, NUP88, EVPL, ZNF250, OR2F1, TNFRSF25, PGPEP1, CALCR, KPNA1,
XRCC2, PTENP1, POPDC2, WDR7, NOL9, IFNA10, LRP3, SNX29, NUP155, CSF3, TNFSF18, PRSS53, CELSR1, PRDM9, GUCY2D, TNFRSF4, TMLHE, TNPO2, TMX4, RASL10A, LONRF3, CRKL, WNK1, KIR2DL4, DOP1A,
DHFR, LOC100131825, CRLF2, IQCH, MTOR, HEATR6, SCML2, FOXM1, DVL3, POU3F4, TNR, PODNL1, TIA1, IFNA4, CCNB1, YIPF6, TMC7, LILRB5, SMG7, FCMR, NSD3, PRKCQ, SNRNP25, LENEP, BTNL3,
ATG10, LINC01565, GPR161, ATP11A, ULBP1, CBLN1, TARDBP, AMOT, PFDN1, OSBP2, GNAT2, KIF25, NTHL1, WNT6, GNL3LP1, GPR75, F11, DIS3, HOMER3, IL36G, NPY2R, RETN, HCN4, PSMA2, PKDREJ,
AGRN, ITGA5, PHAF1, CCKAR, ADAM5, SOX3, ZDHHC13, PRRC2C, PPY2P, GDNF, SNED1, ABCG4, PDGFD, PRKCI, PTK2B, RCVRN, CCDC7, TSPO2, PCDHGA1, TCEA2, SH2D3C, PLCB2, HOXC8, SLC20A2, RNF185
